BRD-K21680192_mitoxantrone_MCF10A_3_h_3.33_um
Homo sapiens, Harmonizome dataset LINCS L1000 CMAP Signatures of Differentially Expressed Genes for Small Molecules

Set type: small molecule perturbation
Association: gene-small molecule associations by differential expression of gene following small molecule perturbation
Measurement: gene expression by L1000 assay

Increased expression (91):
RGS4, CEBPA, TGFBI, KRT18, NPR3, LAMP3, KDM3A, CXCL3, CLEC7A, PAPSS2, VCAN, RBKS, APOE, BAMBI, CADM1, DNAJC12, SELL, RPL39L, FOS, QPCT, TSPAN7, LPXN, CDH2, CKB, PMAIP1,
TKTL1, EEF1A2, TMOD1, MAMLD1, RPL37A, ICAM1, ME1, EGR1, SULF1, NTS, BCL2A1, SERPINB9, TFAP2B, SLC4A4, JUN, GPX3, MLF1, IFI6, THBS1, CXCL8, COL1A1, TBXA2R, ALDH1A2, TLR4, ASPN,
CXCL1, MMP12, CXCL2, REG1A, LIMCH1, ARL6IP5, FOSB, PLS1, TP53, GAS6, IL1B, CDH1, MTSS1, KRT19, BGN, CDKN1A, H2BC12L, EHD3, 1060P11.3, ASMTL, DDAH1, CXCL5, ADAMTS1, PROM1, RARRES1,
PLAGL1, NRCAM, DAZAP2, UCP2, PTGS2, SLC1A1, SERPINA3, LXN, TPGS2, GADD45B, BCHE, CILP, KCTD5, GNAS, IL6, TSPAN13

Decreased expression (103):
DNAJB1, HSPA6, GABRP, MALL, HOXA10, PHLDA1, DST, CCNA2, ID1, NET1, KRT23, WEE1, CD24, SLC5A3, EPHA2, FOSL1, TIPARP, DEFA4, HSPA8, BMP2, CAV1, SPP1, SPOCK1, ZFP36L1, RGS2,
PLPP3, SCGB1D2, DDIT4, CDCA4, HILPDA, ITGA6, DICER1, SCGB2A2, SIRT3, TPSB2, COL1A2, CLCA2, COA1, SYNJ2, B4GALT5, MUC5AC, MMD, NR3C1, TPSAB1, SCGB2A1, UAP1, OSBPL10, CENPF, MYRF, RCOR1,
DKK1, SPRY1, ARID4B, DUSP4, ABL1, CALML3, SMAD3, AKAP13, EIF5, HMGA2, SLC35E2B, NFIL3, BHLHE40, SLPI, MAT2A, EPAS1, KRT15, GZMA, CDA, UGCG, KLK10, HOXB2, NRIP1, ARL4C, EFNB2,
VPS37B, DUSP6, SNAI2, AHNAK2, ADRB2, STEAP1, SMAD1, KLK6, PLK2, CKS2, NELL2, MME, CLC, CHD9, HMGCR, SOX9, ANXA1, EGFR, SASH1, GUSBP11, MYC, DUSP5, RTN1, TFAP2A, ADM,
CEBPB, SERPINE1, IVNS1ABP
